Organism: Homo sapiens
Source: Harmonizome dataset Carcinogenome Chemical Perturbation Carcinogenicity Signatures
Set type: small molecule perturbation
Association: gene-small molecule perturbation associations by differential expression of gene following small molecule perturbation
Measurement: gene expression by L1000 assay

Increased expression (14):
SLC1A4 CXCR4 ABHD6 IGHMBP2 ARID5B SNCA FGFR4 OLFML2B PACSIN3 PLEKHJ1 CEBPD USP14 RPP38 COQ8A

Decreased expression (9):
ADH5, TARBP1, PARP2, APIP, DNAJA3, METTL17, PRCP, SEMA3A, FBXO3

Gene set: CRCGN017_MCF10A.WT.HP_24H:M17
benzo[c]phenanthrene 34.07 um perturbation at 24 h in MCF10A.WT.HP (Carcinogenome)
